# CRCGN015_MCF10A_48H:A03

Organism: Homo sapiens
Source: Harmonizome dataset Carcinogenome Chemical Perturbation Carcinogenicity Signatures
Set type: small molecule perturbation
Association: gene-small molecule perturbation associations by differential expression of gene following small molecule perturbation
Measurement: gene expression by L1000 assay

DMSO perturbation at 48 h in MCF10A (Carcinogenome)

Increased expression (37):
- DNAJB2 (DnaJ heat shock protein family (Hsp40) member B2)
- CCNA1 (cyclin A1)
- ABCF1 (ATP binding cassette subfamily F member 1)
- PSRC1 (proline and serine rich coiled-coil 1)
- LORICRIN (loricrin cornified envelope precursor protein)
- MOSPD1 (motile sperm domain containing 1)
- RTL8A (retrotransposon Gag like 8A)
- PPOX (protoporphyrinogen oxidase)
- TMEM45A (transmembrane protein 45A)
- MTX2 (metaxin 2)
- FLG (filaggrin)
- SAE1 (SUMO1 activating enzyme subunit 1)
- LSM6 (LSM6 homolog, U6 small nuclear RNA and mRNA degradation associated)
- TUBA4B (tubulin alpha 4b)
- NHEJ1 (non-homologous end joining factor 1)
- LCE2B (late cornified envelope 2B)
- DNAJC5 (DnaJ heat shock protein family (Hsp40) member C5)
- AIFM1 (apoptosis inducing factor mitochondria associated 1)
- CFAP45 (cilia and flagella associated protein 45)
- CDSN (corneodesmosin)
- IFT57 (intraflagellar transport 57)
- ZSCAN16 (zinc finger and SCAN domain containing 16)
- EFNA4 (ephrin A4)
- ZNF239 (zinc finger protein 239)
- PARP16 (poly(ADP-ribose) polymerase family member 16)
- MMS19 (MMS19 cytosolic iron-sulfur assembly component)
- RAB17 (RAB17, member RAS oncogene family)
- SMAP1 (small ArfGAP 1)
- CHAC1 (ChaC glutathione specific gamma-glutamylcyclotransferase 1)
- KRT2 (keratin 2)
- SMIM40 (small integral membrane protein 40)
- PANK2 (pantothenate kinase 2)
- TTC23 (tetratricopeptide repeat domain 23)
- DTD1 (D-aminoacyl-tRNA deacylase 1)
- GMCL1 (germ cell-less 1, spermatogenesis associated)
- IDH3B (isocitrate dehydrogenase (NAD(+)) 3 non-catalytic subunit beta)
- DSG1 (desmoglein 1)

Decreased expression (63):
DUSP6, UFM1, CCNB1, S100A8, EIF5, STXBP2, OAT, SYPL1, RB1, DUSP3, HIPK3, CTSB, ZMYM5, GRB2, CERT1, BAG5, SAP18, VAT1, DNAJC3, RFC3, ZEB2, KLC1, ELOF1, LNPEP, RSRC1,
TRAPPC13, PIK3R1, KRR1, RCOR1, FAM169A, ATP6V1B2, GPHN, HERPUD1, NUDT15, PUF60, RNF19A, XPO7, UBE2W, LOC102724594, DHFR, TRIM25, CANT1, EZH2, IPO8, MED4, ZKSCAN1, GPALPP1, TPM3, MTMR6, DMAC2L,
CBL, CYTH3, COG5, MDM2, PALM2AKAP2, CSF3R, MRPS31, SERINC5, MSH3, TNIP1, TGFBR1, RHOH, SMG1
